CPC006 PL21 6H-pifithrin- ?-10.0
Homo sapiens, Enrichr library LINCS L1000 Chem Pert

Set type: genes differentially expressed after treatment with a drug or compound
Resource: https://clue.io/

Up-regulated or higher (70):
PHGDH, SYNGR3, PTK2B, EPOR, BMP10, PLXNA1, CDK16, THRA, APOBEC3G, CDHR1, NFIB, C5, IL27RA, ABCD3, CD4, LOC100508797, TRAM2, RFX1, DMWD, POLD4, NR0B1, CEP97, PODXL, FGFR3, CLEC16A,
ARHGAP19, DDB2, ALDOB, IGHM, HSP90B1, ADCY2, SSTR3, SLC27A3, CDH3, CCNA2, RECK, CCL25, SMC1A, CYP51A1, SPN, LSM14A, PLP1, RASA1, SLC30A10, ZC2HC1C, ASRGL1, RFPL2, DICER1, MELK, GYS1,
PMM2, ARHGAP22, NTRK2, DHRS12, MTCL1, SRGN, HSPH1, AMZ2, CORO1A, DYRK1B, COA1, NR0B2, KYAT3, NUS1P3, CNTN1, DTL, DENR, CGREF1, ADIPOR1, GRK3

Down-regulated or lower (63):
ABCA5, AP1M2, APC2, APOA1, ASS1, ATP5F1D, ATRX, BCL7A, C2, CALU, CHRNA3, DNTTIP2, DPP6, DSC3, EP300, EPB41L2, EPS8L2, EYA2, FEM1B, FEN1, FOXF1, FXYD6, GATA3, GOLGA1, GPATCH1,
GUCY1B1, HEMK1, ICAM3, IDH3A, IL16, IL21R, KAT2B, KAZN, LBP, LPGAT1, NMT1, NPRL2, NR2E3, NR5A2, NRAS, NTRK2, OLFML2B, P2RY14, P2RY2, PRKACA, RASSF2, RBCK1, SCRN1, SLC25A46, SMNDC1,
STX1A, TAF1D, UBE3C, USP7, ZNF451, ZNF783, ZNF79, ZNF821, ZNF83, ZNF862, ZNF91, ZNHIT2, ZNHIT6
